Gene list: Tacedinaline
Species: Homo sapiens
Database: Enrichr library LINCS L1000 Chem Pert Consensus Sigs
Set type: genes differentially expressed after treatment with a drug or compound
Resource: https://maayanlab.cloud/sigcom-lincs/#/Download

Up-regulated or higher (248):
ANXA6, AXL, PFKFB3, TNS3, IGFBP4, TGM2, TUBB6, AKR1C3, LIPA, LIF, TFPI, ADORA2B, GYPC, CXCR4, CDKN1A, PLAU, ABCC3, FSTL1, MCAM, PYGL, ELK3, IGSF3, AKAP12, PDGFC, BCHE,
CEACAM6, RAP1GAP, ADAM19, WFDC2, FHL1, SERPINA1, FOLR1, FSD1, SVIL, CRABP2, SERPINE2, WWTR1, MLF1, FADS1, ABHD6, AHR, EMP1, F12, ASPH, PLOD2, IFI16, BLVRA, CTSB, EEF1A2, SEMA3C,
ALCAM, PLS1, DST, FABP4, TSC22D1, RBFOX2, PMAIP1, SLC1A1, OPHN1, DEFA5, S100A10, LEPR, LDB2, SLC16A4, MFAP2, CYB5A, ANXA5, AHNAK, OSBPL10, NT5E, CHP1, NNMT, GPX3, NMU, GEM,
F2RL1, ADGRE5, C3, LGALS1, NES, PLAUR, TSPAN13, IL6, NR2F1, UCHL1, PALM, SFXN3, FHL2, PFKM, TNC, SERPINB9, CLDN5, SCNN1A, ABCG2, CAV2, SRPX, FERMT2, MARCKS, FBLN1, AKAP7,
DRAM1, MSX1, MYOF, UBE2L6, DES, RIMS3, CXCL8, RCAN1, IGF2BP3, DUSP6, RAB31, MYO1B, ALDH3A2, PON2, KLF10, MLLT11, TGFBI, PLIN2, DNM1, LAMB1, F3, ELOVL6, SINHCAF, CXCL1, MYH11,
ECM1, DDIT4, NRP1, TNNT1, GLRX, BASP1, GALNT7, FZD6, PMP22, FNBP1L, ENO2, KHDRBS3, DPYSL3, PFKP, EMP3, ARHGAP29, RBP1, ALDH1A3, SAT1, TFPI2, TM4SF1, PODXL, DHRS3, OLFML3, GALNT6,
PHLDA1, PNMA2, MALL, COL1A1, CDC42, GPRC5A, ISG15, LXN, PHLDA2, G0S2, GNG11, TMEM14A, SGK1, CPS1, NLGN4X, ID1, TSPAN7, DEFA6, LMCD1, PDGFRA, ABLIM1, ITGA6, PLK2, SYT17, COL6A3,
IGFBP6, MLPH, AREG, AQP3, MAOA, ID3, PRKCA, FRZB, CSRP1, LTA4H, COL6A1, LAMC1, ALOX5AP, SLC2A3, PAM, PRG2, RGS10, PLA2G2A, LAPTM4B, LIMCH1, DPYSL2, GALNT12, TNNC1, COLEC12, MMD,
LOXL2, SPON1, LGALS3BP, TAGLN2, PLAC8, SPP1, SOX17, IER3, FBP1, FXYD1, ACTG2, GRIA2, TWF2, CAV1, SLC35F2, LOXL1, RGCC, SCD, STC1, GULP1, FUT8, RGS2, EPS8, PALLD, KRT18,
FKBP1B, TMSB15A, HSPB1, PLAT, PCK1, WNT5A, PROCR, BST2, TGFA, FXYD5, FN1, PLSCR4, CFD, SLC39A8, ZFP36L1, OSMR, TIAM1, IL32, MATN2, NELL2, ANXA1, COL6A2, GDF15

Down-regulated or lower (240):
ABCF3 ACAA1 ACYP2 ADI1 ADRM1 AKR7A2 AKR7A3 ALDH5A1 ANAPC2 ANKRD11 ANKRD12 ARFGEF1 ARFGEF2 ARHGAP1 ARMCX1 ASS1 ATF5 ATG2A ATP5F1B ATP6V1D ATP6V1G1 AURKAIP1 AUTS2 AVEN BAG1
BHLHE41 BLCAP BPGM BRAP BRD4 BRD8 BRMS1 CAPN7 CASP2 CCDC28A CCDC86 CCN3 CCND2 CCP110 CDC25A CDC34 CDCA8 CDK7 CDKN1B CES2 CETN2 CHERP CHPF2 CHUK CLPX
CLU COBLL1 COQ4 COQ8A COX7A1 CPNE3 CRISP3 CRNKL1 CSF2RB CSTA CTSA CXCL10 CXCL11 CXCL13 CXCL9 DCLRE1C DDX21 DDX39A DDX3Y DDX49 DHCR7 DHDDS DHRS2 DKC1 DLK1
DMD DNAJC2 DPP3 DPP8 EBNA1BP2 ECPAS EIF1AY EIF5B ELP1 FAM110B FAM13B FAM193A FAU FIS1 FN3KRP GAS2 GCAT GCDH GLUL GNE GNL2 GOLGA3 GOLGB1 GPR88 GRN
GSPT2 GYS1 HAUS3 HERC2 HEXA HLA-DQA1 HSD17B1 ICAM3 IDH3A IFRD2 IGHMBP2 IKZF1 ISCU IVD KCTD5 KDM5D KLHDC2 KLHL21 KMT2B KRT13 KRT14 KRT5 LANCL2 LAP3 LIG1
LRRC41 LSG1 LTF MAEA MAGEA4 MAU2 MCOLN1 MERTK MKRN1 MRPL39 MRPL46 MRPS2 MSMB MXD4 MYCBP MYO9B NAGPA NAPA NCLN NDUFV1 NGDN NSDHL NUP214 ODAM PABPC4
PCP4 PDCD6 PDPK1 PEX11B PIGG PIP5K1B POLE3 POLR2J POLR3E PPIF PRDX2 PSME4 PUF60 PWP1 PWP2 RAB40B RABEP2 RAD51AP1 RAD9A RBM25 RBM28 RBM34 RELB RER1 RETREG2
RPP40 RPS4Y1 RRAGC RTP4 SACM1L SAP30L SELENOP SIRT3 SLC12A2 SLC25A28 SLC25A6 SLC35B1 SLC35D1 SLC61A1 SLC6A8 SPAG7 SPG7 SPRR1B SRM SUPT4H1 SUPV3L1 SUV39H1 TACC1 TATDN2 TAX1BP3
TERF2IP TESC TIMM17A TKTL1 TLE4 TMEM147 TOGARAM1 TP63 TRAPPC2L TRIM29 TRIT1 TSPYL5 UBR7 UQCRQ UROD USP9Y UVRAG VCAM1 VPS4B WDR73 WIPI1 WIPI2 WNT5B XYLT1 ZBED1
ZBTB35 ZDHHC11 ZNF136 ZNF211 ZNF273 ZNF304 ZNF350 ZNF432 ZNF45 ZNF576 ZNF91 ZNF93 ZSWIM8 ZW10 ZZEF1
